# Valdecoxib_SNU-423

Organism: Homo sapiens
Source: Harmonizome dataset Tahoe Therapeutics Tahoe 100M Perturbation Atlas
Set type: drug perturbation
Association: gene-drug perturbation associations by differential expression of gene following drug perturbation
Measurement: gene expression by RNA-seq

Valdecoxib perturbation in SNU-423 cell line (Tahoe Therapeutics)

Increased expression (100):
TRIO, VEGFA, HDAC9, SOD2, GBE1, KCNMA1, FTH1, GAPDH, RND3, PLIN2, NAV2, GRIN2A, AGAP1, AKAP12, SDK1, TENT5A, PDE10A, VCAN, AFF3, RAB7A, HIVEP2, MAGI2, ZHX2, LRRFIP1, MMP12,
ZSWIM6, MYOF, GOLGA4, BNIP3, FNIP1, IGFBP3, FMNL2, SFTPA2, JMJD1C, EGR1, ZFP36L1, PCBP3, ARRDC3, CD44, KLHL24, CDK19, ASPH, UBA6, ARL4C, RB1CC1, CITED2, KDM2A, HILPDA, IQCJ-SCHIP1, DOCK5,
PGM3, NDRG1, TIMP2, IGFN1, STC2, EPAS1, KAT6B, FBXO32, ARHGEF3, RUNX1, ETS1, ATP2B1, PPP1R15A, CD109, SRSF3, COL8A1, TTC28, RAD51B, ABL2, NR3C1, LDHA, PDIA3, ARIH1, MTR, BACE2,
DTNA, FLOT1, ERRFI1, UBE2H, RALGAPA2, ZRANB1, FHIP1A, MSN, RBFOX1, DDIT3, RPS6KA2, SEPTIN9, NOTCH2, NR3C2, PRKCE, CDH13, CORO1C, EPHA6, ABCA1, KYNU, RPS6KA3, HSPA9, C6orf62, BCL6, LAMC1

Decreased expression (100):
- FN1 (fibronectin 1)
- BICC1 (BicC family RNA binding protein 1)
- FRMD4A (FERM domain containing 4A)
- GLIS3 (GLIS family zinc finger 3)
- EXT1 (exostosin glycosyltransferase 1)
- MYH9 (myosin heavy chain 9)
- TMSB10 (thymosin beta 10)
- DCBLD2 (discoidin, CUB and LCCL domain containing 2)
- SPARC (secreted protein acidic and cysteine rich)
- AHNAK (AHNAK nucleoprotein)
- PGK1 (phosphoglycerate kinase 1)
- THBS1 (thrombospondin 1)
- TPT1 (tumor protein, translationally-controlled 1)
- MARCKS (myristoylated alanine rich protein kinase C substrate)
- PTMA (prothymosin alpha)
- EEF2 (eukaryotic translation elongation factor 2)
- NAP1L1 (nucleosome assembly protein 1 like 1)
- WSB1 (WD repeat and SOCS box containing 1)
- P4HA2 (prolyl 4-hydroxylase subunit alpha 2)
- ZFAND3 (zinc finger AN1-type containing 3)
- RPS27A (ribosomal protein S27a)
- TXNRD1 (thioredoxin reductase 1)
- COL1A1 (collagen type I alpha 1 chain)
- TPM4 (tropomyosin 4)
- ANXA2 (annexin A2)
- HLA-B (major histocompatibility complex, class I, B)
- PTPRK (protein tyrosine phosphatase receptor type K)
- ZMYND8 (zinc finger MYND-type containing 8)
- NUCKS1 (nuclear casein kinase and cyclin dependent kinase substrate 1)
- ARL6IP1 (ARL6 interacting reticulophagy regulator 1)
- SMAD3 (SMAD family member 3)
- MKI67 (marker of proliferation Ki-67)
- ACSL4 (acyl-CoA synthetase long chain family member 4)
- NCOA7 (nuclear receptor coactivator 7)
- FLNA (filamin A)
- PAPPA (pappalysin 1)
- HSP90AB1 (heat shock protein 90 alpha family class B member 1)
- RAI14 (retinoic acid induced 14)
- NPM1 (nucleophosmin 1)
- TOP2A (DNA topoisomerase II alpha)
- RNF213 (ring finger protein 213)
- NHS (NHS actin remodeling regulator)
- PHLDB2 (pleckstrin homology like domain family B member 2)
- MT2A (metallothionein 2A)
- GNAS (GNAS complex locus)
- SCD (stearoyl-CoA desaturase)
- CALU (calumenin)
- HSPA5 (heat shock protein family A (Hsp70) member 5)
- RRBP1 (ribosome binding protein 1)
- RPS3 (ribosomal protein S3)
- CSDE1 (cold shock domain containing E1)
- ZNFX1 (zinc finger NFX1-type containing 1)
- CXCL8 (C-X-C motif chemokine ligand 8)
- EIF4A1 (eukaryotic translation initiation factor 4A1)
- POTEF (POTE ankyrin domain family member F)
- SERPINE1 (serpin family E member 1)
- TUBB (tubulin beta class I)
- FOXP1 (forkhead box P1)
- QKI (QKI, KH domain containing RNA binding)
- RPL23 (ribosomal protein L23)
- NT5C2 (5'-nucleotidase, cytosolic II)
- RIGI (RNA sensor RIG-I)
- RUNX2 (RUNX family transcription factor 2)
- AP3B1 (adaptor related protein complex 3 subunit beta 1)
- FTL (ferritin light chain)
- TENM2 (teneurin transmembrane protein 2)
- FRMD5 (FERM domain containing 5)
- UBC (ubiquitin C)
- KHDRBS1 (KH RNA binding domain containing, signal transduction associated 1)
- SPTBN1 (spectrin beta, non-erythrocytic 1)
- CAVIN1 (caveolae associated protein 1)
- CELF1 (CUGBP Elav-like family member 1)
- SDC4 (syndecan 4)
- TNNC1 (troponin C1, slow skeletal and cardiac type)
- SEMA3A (semaphorin 3A)
- ITGB1 (integrin subunit beta 1)
- IFIH1 (interferon induced with helicase C domain 1)
- DDX17 (DEAD-box helicase 17)
- CASK (calcium/calmodulin dependent serine protein kinase)
- KDM3A (lysine demethylase 3A)
- RPL35A (ribosomal protein L35a)
- ARID1B (AT-rich interaction domain 1B)
- TANC2 (tetratricopeptide repeat, ankyrin repeat and coiled-coil containing 2)
- SLC38A1 (solute carrier family 38 member 1)
- DST (dystonin)
- THOC2 (THO complex subunit 2)
- TNIP1 (TNFAIP3 interacting protein 1)
- MAML2 (mastermind like transcriptional coactivator 2)
- PARP14 (poly(ADP-ribose) polymerase family member 14)
- IER3 (immediate early response 3)
- ATXN1 (ataxin 1)
- HDLBP (high density lipoprotein binding protein)
- VDAC1 (voltage dependent anion channel 1)
- STAT1 (signal transducer and activator of transcription 1)
- ATRX (ATRX chromatin remodeler)
- CEP112 (centrosomal protein 112)
- XAF1 (XIAP associated factor 1)
- GNS (glucosamine (N-acetyl)-6-sulfatase)
- CENPF (centromere protein F)
- PTPRF (protein tyrosine phosphatase receptor type F)
